Silenced gene: ZNF510
Species: Homo sapiens
Database: CM4AI KOLF21J CRISPRi Gene Perturbation Atlas, Harmonizome

Up-regulated genes (254):
ABCA5 ABCB11 ABCD2 ABHD15 ACOD1 ACOT11 ACP4 ADAM19 AFF1 AK4 ALOX5AP ANGPTL1 ANKS4B ANTXR1 APOBEC3A APOD AQP8 AR ARRDC5 ASB11 ASCL5 ASGR2 ATG16L1 ATP6AP2 ATRAID
BBX BHMT BLCAP BLK BMPR1A BTNL2 C15orf62 C18orf63 C1orf159 C1orf87 C3orf22 CBLN2 CCDC198 CCDC200 CCN6 CD8B2 CDCP2 CEP15 CFAP157 CFAP47 CFAP74 CFAP97D1 CFB CGN CHRM4
CHRNA6 CIB3 CIDEA CIROP CLEC19A CLEC6A CLTRN CNGB1 CNTN6 CPA3 CPB2 CPD CPLX3 CRIP1 CSAG1 CSF1 CSNK2A3 CSRNP3 CXCR5 CXorf49C CYB561 DEPP1 DES DIRAS2 DLGAP2
DLL4 DMP1 DQX1 DRD4 EGR2 EPO ESPNL ESYT2 EXOC1L FABP1 FAM131C FAM228A FAM90A24 FAM91A1 FAM9B FBXW4 FCN1 FGR FOLR2 FOSB FOXO6 FYB2 FZD1 GALK2 GALNTL5
GATAD2A GBP1 GC GGTLC1 GNG8 GOLGA7 GORASP1 GPR35 GPR85 GRIA2 GRXCR2 H3-7 HES7 HMX1 HOXD1 HYAL4 IGDCC4 IGFL2 IL23R IP6K3 IQCF1 ISL1 ISL2 ITGAD ITK
ITPKA KANTR KCNF1 KCNK4 KLK11 KLRF2 KRTAP4-1 LGR4 LHX5 LRRC56 LRRC71 MAGEA12 MAGEB17 MAMDC4 MCCC2 MED31 MEFV MFAP3 MMP13 MNX1 MOB3C MORN5 MPPED2 MRPS30 MTHFD1L
MUC19 MYH13 MYOM3 NANOS3 NCKAP1 NEURL3 NEXMIF NHLRC4 NKD1 NR2F2 NUTM2F ODF1 OMD OR10G4 OR2A1 OR56A3 OR56A4 OR6C75 OR9H1 OTOF OTOS OXER1 PATE2 PAX3 PBDC1
PCDH8 PCDHA8 PDE4D PDP2 PEX1 PKP1 PKP2 PLA2G4D PLEK2 PLPP4 POTEH POTEI POU4F1 PRG4 PROK1 PRR22 PRR35 PRSS33 PRSS55 QRFP RNF24 RO60 ROM1 RORA RSPH4A
S100G SAMD11 SBSN SDS SERPINB8 SERPINC1 SIRPB1 SKOR1 SLC1A7 SLC25A15 SLC25A45 SLC28A3 SLC2A4RG SLC32A1 SLC36A2 SLC46A3 SLC4A3 SLC52A1 SMPD3 SOST SOWAHA SOWAHB SPATA31H1 SPI1 SPNS3
SPRED2 SSNA1 STEAP4 SULT1A1 SYCP2 SYCP3 TAL2 TAS2R1 TBX3 TEX12 TGM6 TIMD4 TIMM23B TIPRL TMEM132D TMEM233 TMEM260 TNNI2 TRIM50 TWIST1 UMODL1 USH1C VWA7 WDR24 WDR77
WEE2 XYLT2 ZNF354B ZNF850
